Organism: Homo sapiens
Source: Harmonizome dataset LINCS L1000 CMAP Signatures of Differentially Expressed Genes for Small Molecules
Set type: small molecule perturbation
Association: gene-small molecule associations by differential expression of gene following small molecule perturbation
Measurement: gene expression by L1000 assay

Increased expression (80):
- H1-2 (H1.2 linker histone, cluster member)
- CA12 (carbonic anhydrase 12)
- FUCA1 (alpha-L-fucosidase 1)
- IL1R1 (interleukin 1 receptor type 1)
- CDH3 (cadherin 3)
- HEBP2 (heme binding protein 2)
- RIOK3 (RIO kinase 3)
- MLPH (melanophilin)
- NYNRIN (NYN domain and retroviral integrase containing)
- TUBB2A (tubulin beta 2A class IIa)
- BEX1 (brain expressed X-linked 1)
- H2BC12L (H2B clustered histone 12 like)
- FOLR1 (folate receptor alpha)
- ATP2B1 (ATPase plasma membrane Ca2+ transporting 1)
- PI3 (peptidase inhibitor 3)
- COL4A1 (collagen type IV alpha 1 chain)
- CYB5R1 (cytochrome b5 reductase 1)
- EPHX1 (epoxide hydrolase 1)
- LTBP1 (latent transforming growth factor beta binding protein 1)
- SERPINA3 (serpin family A member 3)
- PLPP3 (phospholipid phosphatase 3)
- TPPP3 (tubulin polymerization promoting protein family member 3)
- SLC2A1 (solute carrier family 2 member 1)
- IDUA (alpha-L-iduronidase)
- HBB (hemoglobin subunit beta)
- EZR (ezrin)
- GJA1 (gap junction protein alpha 1)
- COL3A1 (collagen type III alpha 1 chain)
- 1060P11.3
- EDNRA (endothelin receptor type A)
- H2BC5 (H2B clustered histone 5)
- LDOC1 (LDOC1 regulator of NFKB signaling)
- PDZD2 (PDZ domain containing 2)
- FHL1 (four and a half LIM domains 1)
- S100A7 (S100 calcium binding protein A7)
- LEPROT (leptin receptor overlapping transcript)
- CRIP1 (cysteine rich protein 1)
- SFN (stratifin)
- H2AC6 (H2A clustered histone 6)
- KRT19 (keratin 19)
- ADIRF (adipogenesis regulatory factor)
- P4HA2 (prolyl 4-hydroxylase subunit alpha 2)
- TNS3 (tensin 3)
- F13A1 (coagulation factor XIII A chain)
- RTL8C (retrotransposon Gag like 8C)
- DUSP4 (dual specificity phosphatase 4)
- SLC12A2 (solute carrier family 12 member 2)
- ALDOC (aldolase, fructose-bisphosphate C)
- FKBP1B (FKBP prolyl isomerase 1B)
- ANXA4 (annexin A4)
- KRT6A (keratin 6A)
- HPGD (15-hydroxyprostaglandin dehydrogenase)
- PECAM1 (platelet and endothelial cell adhesion molecule 1)
- SLCO2A1 (solute carrier organic anion transporter family member 2A1)
- S100A8 (S100 calcium binding protein A8)
- GPM6B (glycoprotein M6B)
- H2BC12 (H2B clustered histone 12)
- SST (somatostatin)
- SPINK2 (serine peptidase inhibitor Kazal type 2)
- SLC39A8 (solute carrier family 39 member 8)
- PALLD (palladin, cytoskeletal associated protein)
- OLFML2A (olfactomedin like 2A)
- STXBP2 (syntaxin binding protein 2)
- TP53I3 (tumor protein p53 inducible protein 3)
- MME (membrane metalloendopeptidase)
- RAMP1 (receptor activity modifying protein 1)
- IL1R2 (interleukin 1 receptor type 2)
- HSPB8 (heat shock protein family B (small) member 8)
- GALC (galactosylceramidase)
- GSTM3 (glutathione S-transferase mu 3)
- DNAJB2 (DnaJ heat shock protein family (Hsp40) member B2)
- CLDN10 (claudin 10)
- NFATC4 (nuclear factor of activated T cells 4)
- P4HTM (prolyl 4-hydroxylase, transmembrane)
- DSP (desmoplakin)
- SPAG4 (sperm associated antigen 4)
- AGR2 (anterior gradient 2, protein disulphide isomerase family member)
- FCGBP (Fc gamma binding protein)
- SPATA20 (spermatogenesis associated 20)
- NEBL (nebulette)

Decreased expression (118):
NAP1L1 DEPDC1 TRMT5 YKT6 AURKB IFIT1 KIF14 CCNB2 KIF20A PSRC1 AURKA CCNA2 CEP55 USP1 CENPF HNRNPD H2AX H2AZ2 ASPM UBE2C PCNA CDC45 PTTG1 HJURP APOBEC3B
IFI44L MCM7 MYBL2 DDIT4 NDC80 CENPN CKS2 H4C3 IGF2BP3 TACC3 ATF5 PBX3 NIBAN1 KIF23 TYMS SPAG5 DUSP6 RACGAP1 PHGDH RAD51AP1 PSAT1 PSPH KIF18B TROAP TPX2
NCAPG LMNB1 HOXC6 HNRNPA0 CCNF PBK CKS1B HMMR CDK1 NUSAP1 SLC37A4 TMPO SPARC MCM4 CENPA DONSON HMGB2 ANP32B SPC25 DDAH1 SPDL1 LBR BIRC5 BUB1 DAPK1
CENPU IGFBP1 ARL6IP1 ASF1B NCAPG2 PCLAF DHFR EZH2 HMGA1 MAPK13 PLK1 NEK2 EIF5 TTK RRM2 SMC4 KIF11 MAD2L1 DEK KIF4A PIMREG KIF15 DLGAP5 TOP2A ANPEP
CDC20 ESPL1 STMN1 MAFB ANP32E CDCA8 AQP3 NUCKS1 FOXM1 IFI16 MKI67 GTSE1 MELK CDCA3 SERPINE1 SYNCRIP SORL1 DBF4

Set: BRD-K64800655_PHA-793887_MCF10A_24_h_3.33_um
